# Fludrocortisone Acetate-125 mg/kg in CMC-Rat-Kidney-1d

Organism: Rattus norvegicus
Source: Enrichr library DrugMatrix
Set type: genes differentially expressed in rat or human cells and tissues after a compound
Resource: https://ntp.niehs.nih.gov/drugmatrix/

Up-regulated or higher (281):
Abcb6, Acaa1b, Acaa2, Adh1c, Agrn, Ahcy, Ak2, Akr1a1, Akr7a3, Ankfy1, Ankrd37, Apoe, Arf4, Ascc3, Atad1, Atp13a1, Atp5f1c, Atp5mc3, Atp5po, Atp6v0b, Azi2, Bckdhb, Bri3, Bsg, Btbd2,
Btf3, C1h19orf12, C2, Calb1, Calm3, Ccn2, Cdhr5, Cdv3l1, Ces1c, Cisd1, Clta, Cltrn, Cmpk2, Cmtr1, Cnp, Commd8, Comt, Copb2, Cops4, Cox5a, Cpt1a, Creld2, Crtap, Cryab, Cryz,
Csad, Csde1, Cstb, Ctdsp1, Ctsh, Cubn, Cx3cl1, Cxcl10, Cxcl11, Cxcl12, Cxxc5, Cycs, Cyp2e1, Cyp4a8, Cyp4f6, Dcn, Dcxr, Degs1, Dgkg, Dhrs11, Dio1, Dpp4, Dpp7, Dstn, Dusp7,
Eef1b2, Enpep, Eps8, Etnk1, Ezr, Fahd1, Fbp1, Fbxo7, Fcgr3a, Fmo1, Fmo3, Folr1, Ftcd, Fth1, Fxyd2, G6pc1, Galnt11, Gamt, Gars1, Gatm, Gbp2, Gc, Gclc, Gclm, Ggh,
Glmp, Glul, Gnmt, Gp2, Grhpr, Grn, Gsta2, Gstm1, Gsta3, Gucy1b2, Hacl1, Hadh, Hand1, Hao2, Helz2, Herpud1, Hexa, Hnmt, Hprt1, Hsd11b2, Hspa5, Hspa8, Hspe1, Id3, Ifi35, Ifit1,
Ifit2, Ifit3, Igfbp3, Igsf11, Irf1, Irf7, Irf9, Irgm, Kcna2, Kctd6, Klk1b3, Krt7, Lamp2, Lamtor2, Larp4b, Lgals3bp, LOC100125365, LOC100910973, LOC103690178, LOC302085, LOC690109, Lrp2, Lrpap1, Manba, Manf,
Map2k1, Mif, Morc3, Nat8f3, Ndfip1, Ndufa5, Ndufv2, Nherf1, Nit2, Nr1d2, Nr1h4, Nrep, Nudt16l1, Oas1b, Oas1k, Oasl, Odc1, Oplah, Papss1, Parp14, Parp9, Pdgfa, Pebp1, Pgam1, Pgcka1,
Picalm, Pitpnm1, Pklr, Plac8, Plau, Plekhb2, Pllp, Pnpt1, Ppp2ca, Prkd3, Proc, Prss8, Psma1, Psma5, Psmb10, Psmb3, Psmb9, Psmc2, Psmd2, Psme1, Psme2, Ptgds, Pts, Pttg1ip, Pum2,
Rab11a, Ranbp1, Rarres2, Rbis, Rfk, RGD1309362, Rida, Rin2, Rnf114, Rnf139, Rpl10, Rpl10a, Rpl23, Rpl39, Rpl6, Rps6, Rsad2, Rufy3, Samd9, Samm50, Sdhb, Sephs2, Serping1, Sft2d1, Shfl,
Shisa5, Slc22a1, Slc25a30, Slc25a4, Slc27a2, Slc37a4, Slc44a4, Slc6a18, Slc7a12, Slc7a9, Slco1a8, Smco4, Sod2, Xdh, Sp110, Spag9, Sparc, Spats2, Spats2l, Spp2, Sptbn1, Src, Stat1, Stat2, Stat3,
Stk38, Suclg1, Dst, Tap1, Tdrd7, Tfam, Tgm2, Tm9sf1, Tmem248, Tmem51, Tmlhe, Tns1, Trex1, Trim35, Trim5, Tsc22d1, Tst, Uap1l1, Ube2j2, Ube2l6, Ugdh, Uso1, Usp18, Vcam1, Vmp1,
Washc2c, Xylb, Ywhah, Zc3h15-ps3, Zc3h7b

Down-regulated or lower (319):
Abhd14a, Vps29, Cdip1, Copz1, Pfdn1, Acox1, Abhd14b, Mcrip2, Cmbl, Tff3, Rab5a, Pabir1, Arhgap11a, Alas2, Phpt1, Mrps5, Gtf2h5, Ptcd3, Rps5, Umod, Pola2, Tnc, Cpeb4, Mtarc2, Rps20,
RGD1564906, Gldc, Perp, Emc3, Adss2, Gnpnat1, Yipf1, Ntmt1, Taldo1, Cdkn2c, Txnip, Acat1, Txndc12, Dus1l, Kifc1, Ermp1, Osgin1, Glyatl2, Zfyve21, S100a4, Aifm1, Slco1a1, Dhtkd1, Dlg1, Aadat,
Abcb10, Faap24, RT1-Da, Ddc, Zfand6, Tfrc, Stard7, Cdc50a, Cfl1, Inhbe, Ammecr1l, Crat, Dync1li2, Col6a3, Nptxr, Atp5pb, Nfe2l2, Crym, Sat2, Bpnt1, Anapc5, Tnfsf12, Thnsl2, Pecr, Dao,
Mrps16, Nap1l4, Msrb1, C1qbp, Tubb4b, Psma6, Sgta, Tacr1, Babam2, Grpel1, Mrps7, Pnrc1, Eci3, Anpep, Tpcn1, Rps17, Ak3, Jade1, Slc4a4, Pbld1, Upb1, Btbd1, Cox14, Phb2, S100a16,
Palm2akap2, Mgat4b, Trappc6a, Hrg, Tmpo, Hmgn1, Tsc22d4, Scnm1, Dlat, Ppp1r1b, Polr2g, Psph, Nek7, Rps8, Fbln5, Rbp1, Nid2, Coq7, Sumo3, Timm13, Txndc15, Plpbp, Irf2bpl, Mrfap1, Aspa,
Rps19, Rnf10, Snn, Agxt2, Furin, Chchd3, Chpt1, Slc25a3, Rpl32, Depp1, Stmp1, Sub1, Psma2, Ephx2, Lamp1, Ndrg1, Cd74, Snx5, Rpsa, Sar1b, Tagln, Pah, Atp1b1, Cavin3, Snapin,
Uqcrh, Prc1, Iah1, Dnajc9, Mxd4, Lypla1, Tmem252, Uqcrc2, Rtl8a, Ndufs7, Amacr, Tspan3, Mrpl16, Calm2, Haao, Sert1, Haus4, Vdac3, Ssr2, Popdc2, Ppfibp1, Cela1, Aspg, Mrpl17, Cyb5a,
Ltbp4, Arf5, Bmal1, Rps10, Tmt1a, Coa5, LOC494529, Chmp5, Pnp, Lage3, Acadm, Pgk1, Serf2, Eln, Slc22a12, Egf, Tcp1, Ipmk, Khk, Cnot8, Pcca, Rpl29, UGT1A6, Defb1, Atp6v1f,
Gpx3, Arl2bp, Cops9, Tubb5, Fads1, Entpd4, Ren, Txn1, Pck1, Cd63, Mrps23, Pkp4, Espn, Tuba1b, Rpl35a, Nme2, Ctbp1, Hmgb2, Acta2, Slc19a1, Zfp36l1, Pcolce, Luc7l2, Vps51, Acy1,
Rpl12, Hsbp1, Fhl1, Thada, Atp5f1d, Rnf128, Crb3, Acyp1, Tmem223, Cwc27, Apcs, Snw1, Calml4, Cdo1, Flna, Smad5, Acadl, Ifngr1, Cnn3, RGD1561181, Ppp1r18, Zmat2, Prph, Churc1, Slc35b3,
Map4k3, Col4a1, Gadd45a, Ldha, Hmga2, Bola3, Echdc2, Kmo, Prdx2, Ap2m1, Cr1l, Stt3b, Bbs2, Tsc22d3, Cox19, Rps3a, Srsf5, Sparcl1, Polr2f, Gstt3, Ppp1r1a, Slc25a45, Hspa4, Adora3, Pmpca,
Nudt4, Ndufb8, Pfdn5, Guk1, Rab17, Hadhb, Fkbp5, Sephs1, Rrp7a, Aldh3a2, Atp5f1a, Plbd2, Rps11, Rnf5, Sec11a, Mgst1, Hnrnpk, Nlgn2, Srsf11, Glod5, Ccl6, Rbbp7, Clp1, Selenof, Lamtor1,
C18h18orf32, Canx, Retsat, Nipsnap1, Immt, Kmt5a, Selenop, Slc22a18, Plcb1, Bdh2, Ndufb11, Mrpl53, Pyroxd2, Acadvl, Tspan12, Prodh2, Rraga, Dab2ip, Igfbp5
